Organism: Homo sapiens
Source: Harmonizome dataset Carcinogenome Chemical Perturbation Carcinogenicity Signatures
Set type: small molecule perturbation
Association: gene-small molecule perturbation associations by differential expression of gene following small molecule perturbation
Measurement: gene expression by L1000 assay

Increased expression (6):
- AGR2 (anterior gradient 2, protein disulphide isomerase family member)
- CNRIP1 (cannabinoid receptor interacting protein 1)
- TIAM1 (TIAM Rac1 associated GEF 1)
- LAGE3 (L antigen family member 3)
- ADRB2 (adrenoceptor beta 2)
- PRKCD (protein kinase C delta)

Decreased expression (10):
HACD3, VDAC1, MRPS16, TES, BASP1, VPS28, KDM3A, PPP3CB, KIFBP, MSMO1

Gene set: CRCGN015_MCF10A.WT.HP_24H:N24
phenylephrine 11.31 um perturbation at 24 h in MCF10A.WT.HP (Carcinogenome)
